Silenced gene: PSMD11
Species: Homo sapiens
Database: CM4AI KOLF21J CRISPRi Gene Perturbation Atlas, Harmonizome

Up-regulated genes (220):
POU3F2, MARK1, AKAP6, ALOXE3, CDC50A, CCDC102A, CARNS1, CXADR, TSNAXIP1, TEX101, ITGA7, LKAAEAR1, CYTH4, LRP1B, IBSP, FUT5, CDHR5, CLEC2D, RHAG, MCHR1, CBY2, LRIG1, RGS20, RAD9B, ADRA1A,
BECN1, ZAR1L, KMT2D, FNDC7, TMEM244, HEPN1, FCMR, KLHDC8A, RXFP4, TNIK, NDUFA9, CCNB3, ZMYND15, C22orf31, COX7B2, AVPR1A, GRXCR1, IFIT2, SPTLC1, CFAP61, LHX2, EDN1, GAP43, MLN, FAM3D,
CORO2A, PTTG2, MUC17, RPS21, ABCG5, CRYBB1, KLRB1, NPPB, EFCAB3, ENDOU, CFAP65, PDS5B, MEIS2, RASSF6, OR52N4, CROT, UPK3BL2, KLHL6, SLC22A1, SLC9A3, SMIM22, P3H4, TCN1, ZNF576, DDN,
PKIG, AMELX, TRIM63, LIPT1, LBX2, IL36R, NR5A1, BPGM, ADH6, LVRN, NXNL1, CFHR4, LRRTM4, CXorf58, RSPH10B2, DCTN5, SPRY4, TRIM74, SPAST, LPIN1, C5AR2, DMP1, INPP5F, LCP1, H2BC1,
ME1, PKP1, CLEC6A, PGM5, AZIN1, SERPINB8, HTR7, KASH5, C9orf152, ABCA13, GABRD, TMPRSS13, GJD2, FRMD4B, PGA3, TMEM132E, MIEF1, DNAJC5G, DRC7, APOH, TBC1D10C, PROB1, MEIS1, CTSS, F7,
ZFP92, TSPAN32, KCNMB1, SLC17A8, OR56B2, UNC93A, MTUS1, KRT77, C13orf46, RELL2, ITIH6, TOR3A, KMT2B, SPOCD1, PCDHGA3, HTRA1, IL33, LRTM3, CARD9, PRG2, CTXN2, UNC45B, GPR21, BTC, CMTM2,
ZDHHC15, TRAF3IP2, KCNT1, COG4, GFI1, DNAJC30, TMEM126A, GPS2, ZNF431, OR56A3, IL12RB1, HMX3, C11orf86, HEPACAM, IDE, RBBP5, DRC5, MBD2, HES3, ADRA1B, COXFA4L3, COX5B, CFAP47, BRI3BP, C1orf232,
SPAG6, FAM43B, PCDHGB4, MADD, RABGAP1L, CFAP107, GH1, PTGS2, STRA8, C22orf42, NUTM2A, DRP2, ADAM29, SNX20, MAPK7, DDB2, PDE1A, ZBTB37, NPIPB8, SDS, SLC5A7, GLOD5, TBX20, RIT1, EFCAB12,
AASS, SNRNP35, CD6, EPHB3, WEE2, PHOSPHO2-KLHL23, USP29, ARHGAP10, NXPE1, ISLR2, EEF1AKMT2, CYP2A6, CTRB1, SLC6A20, BTNL9, AGR2, H3-5, FNDC8, XKR3, S100A3
